MGS255 Murine prim myotube pRb null v normal GSE10428
Mus musculus, Enrichr library SysMyo Muscle Gene Sets

Study: GSE10428
Set type: genes differentially expressed in disease samples or models against controls
Resource: http://sys-myo.rhcloud.com/

Up-regulated or higher (300):
Aaas, Abracl, Acsl5, Actb, Adcy7, Ahcyl1, Akr1b8, Alad, Anln, Antxr1, Anxa1, Anxa3, Apaf1, Arap2, Arl6ip1, Arsa, Asf1b, Atg9b, Atm, Atp6ap2, Atp6v1a, Rad54l, AU020206, Aurka, Axl,
B2m, Bax, Baz1b, Bex3, Birc5, Brca1, Bst2, Carhsp1, Casp8, Casp8ap2, Cbr3, Ccdc34, Ccna2, Ccnb1, Ccnb2, Ccne1, Ccne2, Ccnf, Ccng1, Cd109, Cd44, Cd68, Cdc123, Cdc20, Cdc45,
Cdc6, Cdk1, Cdk2, Cdk4, Cdkn2a, Cdt1, Cebpb, Cenpk, Chaf1b, Cited2, Ckap2, Cks1b, Col3a1, Col5a2, Cox6a1, Cox6b2, Cpox, Crip1, Csrp1, Ctc1, D030056L22Rik, Dbf4, Dck, Dcxr, Ddit3,
Ddit4, Depdc7, Dglucy, Dhfr, Dis3, Dna2, Dnmt1, Dpy30, Dtl, Dtymk, E2f1, Eed, Elovl5, Emb, Ephx1, Ercc5, Ero1a, Esyt1, Ets2, Ezh2, Ezr, F11r, Fads1, Fam111a, Fam216a,
Fen1, Fignl1, Fmnl3, Fn1, Fndc1, Frrs1, Fscn1, Gadd45g, Gdf15, Gins4, Gjc1, Gmnn, Gpd2, Gpnmb, Gria3, Gtse1, H2-D1, H2-K1, H2az1, Hat1, Haus3, Haus4, Haus5, Hells, Hexb,
Hmgn1, Hmmr, Hnrnpa2b1, Hpf1, Hs6st2, Ifi202b, Ifi30, Ifi35, Ifih1, Ifit1, Ifitm3, Ifrd1, Incenp, Khdrbs3, Kif20a, Lbr, Lgals3bp, Lig1, LOC100861853, Lonp1, Lpl, Lrrc40, Ly6a, Mad2l1, Magohb,
Man2a1, Mcm2, Mcm3, Mcm4, Mcm5, Mcm6, Mcm7, Mdfic, Mre11a, Msh6, Myg1, Ncapd2, Ncapg2, Ndc1, Nt5dc2, Nuf2, Nup155, Nup160, Nusap1, Oasl2, Orc6, Osmr, Ostf1, Parp10, Parp12,
Pbk, Pck2, Pcolce, Pdia3, Plin2, Plk1, Plod2, Pltp, Pml, Pmm1, Pola1, Pold1, Pole, Pole2, Rpa2, Prc1, Prdx4, Prim1, Pkd2, Prr13, Psip1, Psmb8, Psrc1, Ptgr1, Ptgs1,
Pmp22, Racgap1, Rad50, Ranbp1, Rbbp7, Rbpms2, Rell1, Rfc3, Rfc4, Rfwd3, Rhbdd1, Rnf145, Rpa1, Rpa3, Rps27l, Rrm1, Rrm2, Rsad2, Sae1, Sash1, Scpep1, Sct, Sdc1, Selenoh, Serp1,
Serpine2, Serpinf1, Sesn2, Sh3bgrl, Shcbp1, Shmt2, Skp2, Slbp, Slc16a1, Slc19a2, Slc20a1, Slc25a39, Slc2a1, Slc38a1, Slc39a6, Slc3a2, Slc43a3, Slf2, Smc1a, Smc2, Smc4, Smc5, Smpdl3b, Spag5, Spc25,
Srsf7, Ssrp1, St3gal5, Stag3, Stat1, Stbd1, Steap1, Sulf2, Supt16, Syce2, Sytl2, Tap2, Tapbp, Tcf12, Tcf19, Tdp2, Polk, Tfdp1, Timeless, Tinf2, Tipin, Tlr4, Tmbim6, Tmco1, Tmed3,
Top2a, Topbp1, Tpm4, Tpx2, Trib3, Trim37, Trim59, Trp53inp1, Tspan4, Tusc3, Ube2t, Ugcg, Ugdh, Uhrf1, Usp1, Usp18, Utp20, Vegfa, Vopp1, Wdr90, Xpo1, Xrcc1, Rad51, Xrcc6, Zmat3
